# CPC006 A673 6H-vorinostat-11.1

Organism: Homo sapiens
Source: Enrichr library LINCS L1000 Chem Pert
Set type: genes differentially expressed after treatment with a drug or compound
Resource: https://clue.io/

Up-regulated or higher (165):
ACAT2, ADCYAP1, ADGRV1, ADH5, AKR1C2, AKR1C3, ALAS1, ALDH7A1, ALG12, ALG8, ANK2, AOX1, APBA1, APOE, APOF, AQP4, ARF3, ARFGAP1, ARHGAP28, ARHGAP33, ARHGAP35, ARIH1, ARL4C, ARMC6, ASAP3,
ATP8B3, ATXN2L, AURKA, BAIAP2, BAP1, BAX, BBX, BCL6, BEST2, BHMT2, BMP10, BMP15, BNIP3, C10orf95, C11orf71, C1orf35, CA12, CACNA1D, CACNB2, CALCRL, CALD1, CAPN9, CARMIL1, CASP10, CCDC144A,
CCDC15, CCDC40, CCDC59, CCNA1, CCNB1, CCR9, CD44, CDK13, CDO1, CEACAM1, CEP85, CFH, CIB2, CLDN15, CMA1, CMPK1, COL1A1, COL6A3, COPS7B, COPS8, COPZ2, CPN2, CPNE3, CREBL2, CREG1,
CUL4A, CUL4B, CYP2A7, CYP51A1, DAG1, DCHS2, DCLK1, DCTD, DICER1, DLEC1, DLGAP2, DMWD, DNAH3, DNASE1L3, DNMT3L, DOCK2, DPM2, DPM3, DR1, DRD1, DYNLL1, DYRK1A, DYRK2, EIF2D, EN1,
EPOR, ERBB3, ERC2-IT1, ERVMER34-1, ESRRA, FBXO24, FEZ2, FOXC2, GADD45A, GNAI3, GNL3L, GOLGA1, GRN, GRTP1, GTF2H3, GYPA, GYS1, H2BC8, HESX1, HFE, HIGD1B, HOMER3, IKBKB, IL17RC, ITPK1,
JAK3, KIF18B, KYAT3, LAMA3, LEPR, LINC00588, LOC220594, MAP3K4, MELK, MMP1, MTCL1, MTF2, MTMR7, NCR3, NOP14-AS1, PLEKHM1, PLS1, PPP2R5D, PRCP, PRKCQ, PTK2B, PTMA, PTPN21, RAB3GAP2, RMC1,
SLC14A2, SLC17A7, STAT3, TADA3, TAF7L, TFDP2, TJP1, TRIM2, USP22, UTP14A, WWC2, ZNF586, ZNF813, ZNF862, ZNF91

Down-regulated or lower (112):
DAXX CYP1A1 ACTR2 PRR14L EVI2B P3H2 TBC1D1 CASP3 CD55 DNAJC6 BMP4 METTL4 XPNPEP1 CRBN OXA1L RFX5 ELAVL2 EIF5A IFNA2 STXBP1 EIF3M TALDO1 NPRL3 PRR15L DDX3X
PTPN13 CRHR2 EXOSC4 B3GALT1 IGF1R ARHGEF3 CLEC7A CASP1 TANC2 BFSP1 DNASE1L1 HMG20B HNRNPL DMAC2L GABRR2 CD86 CMKLR1 DHRS7 KRTAP2-4 CDC14A EPHA3 DNAH17 IREB2 CYP2A7P1 GPR137
AXL CDK5RAP3 KCNA6 GLP1R PTPRF SGF29 C10orf88 CUL9 ARHGAP32 LOC100170939 CACNA1I APOBEC3G AGER CISD1 CTNND1 CSPG5 ALX3 MYO1F KNG1 ABCE1 VPS72 NOS2 DNTTIP2 CDV3 CEP76
DEFB1 CLIC3 HBB ACSL5 FOXG1 HRH3 JMJD6 CACNA1S FGA CHPT1 CIAPIN1 LINC01565 H3C8 ZMIZ1 ARL4A HSPB1 ATP2A3 PPID NPR2 CCL22 NOC2L HFE ITGA2 ADARB1 NRP2
TSPAN3 KCND3 NRAS ARHGAP33 WASHC3 TANK RPAP1 CACNA2D1 STX1A AHSP CAPZA2 BPHL
